BRD-K59000771
Homo sapiens, Harmonizome dataset LINCS L1000 CMAP Chemical Perturbation Consensus Signatures

Set type: small molecule perturbation
Association: gene-small molecule associations by differential expression of gene following small molecule perturbation
Measurement: gene expression by L1000 assay

Increased expression (12):
- FAM184A (family with sequence similarity 184 member A)
- SIX3 (SIX homeobox 3)
- ZKSCAN3 (zinc finger with KRAB and SCAN domains 3)
- LMO3 (LIM domain only 3)
- HLA-DOA (major histocompatibility complex, class II, DO alpha)
- SLC12A7 (solute carrier family 12 member 7)
- RPL13A (ribosomal protein L13a)
- RPS5 (ribosomal protein S5)
- TBC1D31 (TBC1 domain family member 31)
- TMEM260 (transmembrane protein 260)
- CREB1 (cAMP responsive element binding protein 1)
- HCLS1 (hematopoietic cell-specific Lyn substrate 1)

Decreased expression (12):
MAT2A, NFATC3, FBXO11, TM9SF3, CLPX, PEX13, PDZK1IP1, PPIEL, THY1, PDIA2, CRHR1, TNIP1
